Organism: Homo sapiens
Source: Harmonizome dataset Carcinogenome Chemical Perturbation Carcinogenicity Signatures
Set type: small molecule perturbation
Association: gene-small molecule perturbation associations by differential expression of gene following small molecule perturbation
Measurement: gene expression by L1000 assay

Increased expression (188):
NUCB2, MTHFD2, GFPT1, AARS1, GLRX, STAT3, SLC35B1, SLC1A4, GNAI1, FAH, EDEM1, EPHB2, RPN1, WIF1, SNAP25, PHGDH, LAGE3, PSAT1, MANF, TRIB3, TMED10, WFS1, SLC1A5, CARS1, PCK2,
DNAJB9, LOC128125814, SSR4, ASNS, SEC61A1, GARS1, SQSTM1, LOXL1, HERPUD1, ECH1, XPOT, UGDH, TM9SF2, TMEM214, SLC67A1, PYCR1, GGH, RBKS, SLC3A2, HDLBP, UFM1, BBC3, P4HA2, NMNAT2, CANX,
SCCPDH, COPB1, EGR1, TM9SF3, SYNE3, PDIA6, SSR1, SLC38A10, CALU, YIF1A, EGR3, TRAM1, CXCL2, SLC33A1, PIP5K1B, CASK, SERP1, WIPI1, DENND2D, TMED2, MBTPS1, GMPPA, STUB1, FYN, GOLGA3,
CDK2AP2, ANO10, TMED9, PRAF2, SERPINA3, F8A2, CDK19, STT3A, PDIA5, SARS1, SLC7A11, ARF4, GRIA2, GORASP2, ATF6, CTSL, CREG1, MYDGF, CYB561, MTDH, FKBP11, CDX1, TSKU, RETREG3, ARCN1,
ABCB6, NOX5, SEC61B, ERP29, LOC114841035, FAM3A, SARAF, EPRS1, SIL1, USO1, DNAJC10, SLC43A1, TPCN1, RABAC1, KDELR1, TERF2IP, ARFIP2, ST6GALNAC4, ARHGEF2, NANS, TBC1D16, NARS1, SYT1, EMD, HSP90B1,
SLC39A6, SLC50A1, FAM50A, HMGCL, RCN1, ATF4, CEBPG, PCDHB16, BEST1, SETD5, FICD, DHRS7, SLC31A1, PDIA4, POLD4, TXNDC15, RNF130, PGM3, GLB1, IL17RA, CHIC2, TARS1, YARS1, SSR3, CGRRF1,
HADHB, CD82, ELL2, SLC35G2, SUN2, NBAS, HYOU1, PIK3C2A, CREB3L2, SNAPC2, LTA4H, NSG2, DNAJC1, MARS1, OSBP, TIMP4, HSPA13, DHTKD1, RNF187, CCS, SPCS2, MCUR1, SSR2, BLVRB, AMZ2,
CD34, FGGY, PPIC, FUT8, IDE, ADGRG1, CALCOCO2, HSPA5, OLFML3, MID1IP1, MLEC, SETBP1, CHPF2

Decreased expression (234):
KRT14, PCNA, ENOPH1, SGK1, CDC45, ITFG1, CCT5, HEATR1, LSM5, DCK, MSMO1, S100A8, DNAJA3, MYBL2, TES, ATG3, VPS28, RAD54L, TAF11, PMM2, POLE2, TRAP1, GMNN, ZWINT, DNTTIP2,
TUBB6, RIPK4, CAPZA1, NUP107, MAPKAPK3, HAT1, SNRPB2, PSMC3IP, SPRED2, TK1, CHAF1A, LOC122539214, PFAS, CYCS, CENPM, FAIM, PSMA2, NUP93, XRCC3, GINS1, XRCC4, TEDC2, KRT13, HS2ST1, ZNF559-ZNF177,
LSM6, GFI1, TRIP13, BAHD1, XRCC6, MYBL1, CD81, BACE2, ZNF761, SF3A3, PYDC1, MCMBP, NUP85, DHX15, ZNF514, SNRPB, MRPS17, CCT6A, ZDHHC6, MTAP, DNAJA2, FOXM1, CRYZ, RGS2, WDCP,
STMN1, NSMCE4A, COPS4, DHX35, MRPL18, NASP, DTL, SOAT2, CD207, NOP10, ARHGAP11A, COQ7, EXOSC9, FEN1, WRAP53, FIRRM, CCT2, BAK1, TRAIP, RAD51AP1, LSM3, RBPJ, DSCC1, LOC128966622, LMNB1,
ZNF721, ASF1B, KCTD9, CORO1A, CDCA8, FLT3LG, TCP1, MRPL44, IDH3B, GINS3, XPNPEP1, AURKB, INPP4B, SMNDC1, UMPS, CHKB, GNG10, POLR3F, MTMR12, LIMA1, DNAH17, C1QBP, NAGPA, DDX47, SLBP,
SRSF2, URB2, CHAF1B, OBP2B, GAR1, KRT15, FKBP4, MFAP1, TAF5, MCM10, ERCC6L, MRTO4, NUDT15, ZSCAN16, H2AZ1, PPP4R3B, PFN1, MCM6, SLC7A2, MED17, ZNF696, ACTL6A, TCL1B, OBI1, MIMS2,
MRPL9, CCNA2, HNRNPD, DNAJC11, KBTBD4, LINS1, SNRPE, TOMM34, CEP131, POLR1G, ITPA, MCAT, ZNF480, UBXN8, RPUSD2, LAS1L, NIF3L1, RBL1, CDC25A, OXSR1, RAD51, PCGF3, CSTF2, DUT, RBM12,
NUP160, CHRNG, VAMP8, FASTKD3, DNMT1, NTAN1, CENPC, PYCR3, KRT31, ADGRE3, PLS3, PDSS1, CCNB2, ZCCHC10, CD22, SRSF3, POLK, H2AX, RPAIN, TGIF2, PWP2, ZNF107, ANXA1, MOCS2, HMOX2,
CLEC10A, UGT2A3, CIAO3, NUSAP1, PRR15L, ARL15, PCNP, CAV2, YJU2, PIGB, BTN2A1, PPP1R8, BUB1B, CD163L1, MICB, ZNF7, TOR1B, GJD3, CHCHD2, LRRC14, RFC3, PVALB, EHD4, UFD1, KRT32,
E2F1, S100A5, MRM2, NUDT19, POLD1, BZW2, VDAC3, LETM1, TCERG1

Gene list: CRCGN017_MCF10A.WT.HP_24H:L20
cyclosporin-a 32.6 um perturbation at 24 h in MCF10A.WT.HP (Carcinogenome)
